BA-96-YB32_0.01uM
Homo sapiens, Harmonizome dataset NIBR DRUG-seq U2OS MoA Box Gene Expression Profiles

Dose=0.01uM (Novartis)

Set type: drug perturbation
Association: gene-drug perturbation associations by differential expression of gene following drug perturbation
Measurement: gene expression by RNA-seq

Increased expression (8):
MYL6, ROMO1, RPLP1, UBA52, RPS16, TIMM8B, TNNT1, ARF1

Decreased expression (1):
- LRRC47 (leucine rich repeat containing 47)
